Organism: Homo sapiens
Source: Enrichr library LINCS L1000 Chem Pert
Set type: genes differentially expressed after treatment with a drug or compound
Resource: https://clue.io/

Up-regulated or higher (46):
- ACKR3 (atypical chemokine receptor 3)
- ADGRF5 (adhesion G protein-coupled receptor F5)
- BCHE (butyrylcholinesterase)
- BST2 (bone marrow stromal cell antigen 2)
- C2CD2 (C2 calcium dependent domain containing 2)
- CCR2 (C-C motif chemokine receptor 2)
- CD44 (CD44 molecule (IN blood group))
- CD8A (CD8 subunit alpha)
- CERK (ceramide kinase)
- CHGB (chromogranin B)
- CHN1 (chimerin 1)
- CMAHP (cytidine monophospho-N-acetylneuraminic acid hydroxylase, pseudogene)
- CXCR4 (C-X-C motif chemokine receptor 4)
- DST (dystonin)
- ENPP2 (ectonucleotide pyrophosphatase/phosphodiesterase 2)
- EXOSC4 (exosome component 4)
- F12 (coagulation factor XII)
- FAM3C (FAM3 metabolism regulating signaling molecule C)
- FGFR2 (fibroblast growth factor receptor 2)
- H2AC8 (H2A clustered histone 8)
- H2BC8 (H2B clustered histone 8)
- HLA-DQA1 (major histocompatibility complex, class II, DQ alpha 1)
- HLA-DQB1 (major histocompatibility complex, class II, DQ beta 1)
- IGFBP2 (insulin like growth factor binding protein 2)
- IGHM (immunoglobulin heavy constant mu)
- INSR (insulin receptor)
- LAMP5 (lysosome associated membrane protein 5)
- MAGEA12 (MAGE family member A12)
- MAGEA3 (MAGE family member A3)
- MAGEA4 (MAGE family member A4)
- MAGEA5P (MAGE family member A5, pseudogene)
- MAGEA6 (MAGE family member A6)
- MCOLN1 (mucolipin TRP cation channel 1)
- MLLT11 (MLLT11 transcription factor 7 cofactor)
- MTUS1 (microtubule associated scaffold protein 1)
- NR2F6 (nuclear receptor subfamily 2 group F member 6)
- POLE2 (DNA polymerase epsilon 2, accessory subunit)
- PROM1 (prominin 1)
- PSMB8 (proteasome 20S subunit beta 8)
- RAMP1 (receptor activity modifying protein 1)
- RFX5 (regulatory factor X5)
- RPS5 (ribosomal protein S5)
- SNCA (synuclein alpha)
- TFF3 (trefoil factor 3)
- TMED9 (transmembrane p24 trafficking protein 9)
- XIST (X inactive specific transcript)

Down-regulated or lower (56):
CITED2 KLF5 GJA1 PPP1R3C TM4SF1 CHI3L1 TIMP3 TPSAB1 ITM2A SFRP1 MRPS2 ID3 ID4 ANXA1 EIF5A SOX9 BDNF PRRG1 GNAI1 JCHAIN ID1 TPSB2 RBP4 ORM1 TENT5A
ITGA6 HSPA1A MAF PLPP3 STOM ADAM12 SERPINA1 DNAJC15 RHOBTB3 SLC2A3 CPA3 CD24 AK1 ADM ADRB2 PADI2 PLAUR STAT3 IGFBP6 LCN2 SERPINE2 PDGFC NTRK2 EMP1 PEG10
VAT1 CDS1 LOX COL1A1 DDX21 MET

Set: LJP005 MCF7 3H-PLX-4720-0.12
